# 6hr thioridazine

Organism: Rattus norvegicus
Source: Enrichr library TG GATES 2020
Set type: genes differentially expressed in rat or human cells and tissues after a compound
Resource: https://toxico.nibiohn.go.jp/english/

Genes (1991):
1700013G24Rikl, 1700109H08Rikl, 2610008E11Rikl, 2610318N02Rikl, Aacs, Aamp, Aanat, Aatf, Abca4, Abcb1a, Abcb9, Abcd2, Abhd15, Abhd6, Abhd8, Abi3bp, Ablim1, Ablim3, Acan, Acbd3, Acer2, Ackr2, Ackr5, Acot2, Acot4,
Acta1, Actn2, Actn3, Actr2-ps1, Acyp2, Adam22, Adam8, Adamts6, Adamts9, Adarb1, Adcyap1r1, Adgre1, Adgrf5, Adprhl1, Adprm, Adra1d, Aff4, Agap2, Agap3, Ager, Agfg1, Agpat3, Agr2, Ahcyl2, Aif1,
Akap11, Akap7, Akap8, Akap9, Akip1, Akp3, Akr1c3, Akr1c8, Akt1s1, ALDR5, Alg1, Alkbh1, Alx1, Ambn, Amh, Amigo2, Amn, Amot, Ampd1, Angpt4, Ank2, Ankfy1, Ankrd1, Ankrd10, Ankrd13c,
Ankrd17, Ankrd28, Ankrd44, Ankrd49, Ankrd52, Ankrd53, Ankrd60, Ankrd63, Anks1b, Ankzf1, Antxr2, Ap1ar, Ap1g1, Ap1s3, Ap3m1, Apba2, Apobec2, Apobec3, Apod, Appbp2, Appl1, Appl2, Aqp2, Aqp6, Arb2a,
Arc, Arfgef1, Arglu1, Arhgap6, Arhgef17, Arhgef2, Arhgef9, Arid4b, Arl10, Arl13b, Armc8, Armc9, Armcx3, Arpp19, Arrb1, Arsi, Arsk, Art1, As3mt, Asb12, Asb5, Ascc3, Ash1l, Asic2, Asmt,
Aspm, Asrgl1, Asxl1, Asxl2, Asxl3, Tat, Atg12, Atp1b1, Atp1b2, Atp2a2, Atp6v1b2, Atp6v1g3, Atp7b, Atp9a, Atxn3, Atxn7, Avl9, Avp, Avpr1a, B4galnt4, B4galt2, B4galt3, Baalc, Bag2, Bap1,
Barhl1, Barhl2, Basp1, Batf, Baz1a, Bbs5, Bcan, Bcas3, Bcl11a, Bcl2l15, Bcl3, Bcl6b, Bcl9, Bclaf1, Bclaf3, Bcor, Begain, Best2, Bfar, Bicd2, Bicral, Blcap, Bloc1s2, Bmp5, Bmp6,
Bms1, Bnip2, Boc, Bok, Borcs5, Bpifb1, Bpifb4, Brd2, Brwd3, Btbd3, Btnl3, Bub1, Bud13, C10h16orf89, C10h17orf58, C11h21orf91, C13h1orf116, C17h5orf24, C1h19orf47, C1h19orf81, C1h6orf120, C1h9orf40, C1qtnf12, C2cd2l, C2cd5,
C3h11orf91, C3h9orf50, C4h2orf81, C5h1orf174, C6h14orf180, C7h12orf75, C7h8orf33, Ca11, Ca4, Cachd1, Cacna1a, Cacna1f, Cacna1g, Cacna1h, Cacnb1, Cacnb2, Cacnb3, Cacng2, Cacng3, Cactin-ps2, Cadm1, Cadm3, Cadm4, Caly, Camk2a,
Camk2b, Camk2d, Camk4, Camsap2, Cant1, Capn8, Capza3, Card10, Card14, Cars1, Casc3, Casz1, CAT4, Cavin2, Cbarp, Cbfa2t2, Cbfa2t3, Cblb, Cbln1, Cbx5, Ccdc125, Ccdc177, Ccdc180, Ccdc30, Ccdc59,
Ccdc61, Ccdc71, Ccdc90b, Ccdc91, Ccer2, Ccl21, CCL27A, Ccn2, Ccn4, Ccna2, Ccng1, Ccnl2, Ccno, Ccnyl1, Ccsap, Ccser2, Cd2, Cd248, Cd38, Cd44, Cd52, Cd5l, Cd8a, Cdadc1, Cdc23,
Cdc34, Cdc42bpa, Cdc42bpb, Cdc42ep2, Cdc45, Cdh13, Cdh22, Cdk10, Cdk11b, Cdk14, Cdk2ap1, Cdk5r2, Cdkn1b, Cdkn2aip, Cdrt4, Cdx1, Ceacam3, Cebpb, Cebpe, Cebpz, Cela2a, Cela3b, Celf4, Celsr2, Cenpw,
Cep104, Cep120, Cep295nl, Cep68, Cep76, Cercam, Cfap161, Cfap184, Cfap36, Cfl2, CGCT, Chchd7, Chct1, Chl1, Chmp1b, Chrac1, Chrdl2, Chrna9, Chrnb2, Chrnb4, Chst12, Chst2, Chsy1, Chtf8, Cipc,
Cirbp, Ciroz, Ckap4, Clasp2, Clca1, Clcn1, Cldn10, Cldn22, Cldn7, Clec14a, Clec16a, Clec7a, Clk1, Clmp, Clns1a, Clock, Cmpk2, Cmtm8, Cngb1, Cnksr2, Cnksr3, Cnot8, Cntfr, Cntln, Cntn1,
Cntn4, Cntn5, Cntnap2, Coa5, Col11a1, Col12a1, Col19a1, Col2a1, Col4a4, Col5a1, Col5a2, Col5a3, Col7a1, Commd7, Commd8, Comtd1, Cop1, Cops2, Coq10b, Corin, Coro2a, Coro6, Coro7, Cox15, Cox4i2,
Cox6a2, Cox8b, Cpsf6, Cpt1c, Cpxm2, Crb3, Creb3l4, Crebl2, Crebzf, Creg1, Crhbp, Crhr1, Crispld2, Crlf1, Crppa, Crtac1, Crtc1, Crybb1, Crybb3, Csf1, Csf2, Csnk1a1, Csnk1d, Csnk1g3, Csnk2a2,
Csrnp2, Cstf1, Ctdspl2, Ctf1, Ctnnal1, Ctrl, Ctsl, Cttnbp2, Cttnbp2nl, Cuedc1, Cuzd1, Cxcr4, Cxhxorf38, Cyb5b, Cyb5r4, Cyfip2, Cyp11a1, Cyp20a1, Cyp4a8, Cys1, Cyth3, Dapl1, Dcbld2, Dcc, Dclk2,
Dcm5, Dcp2, Dcph1, Dcun1d1, Dcun1d2, Dcun1d5, Ddb1, Ddhd2, Ddr2, Ddx19b, Ddx25, Ddx49, Ddx50, Ddx60, Defb19, Defb22, Dele1, DENN2B, Dennd4c, Dhrs7b, Dhx36, Dhx40, Dhx58, Dimt1, Dip2c,
Dipk2a, Disp3, Dlc1, Dlgap1, Dlx5, Dmrt2, Dnaaf1, Dnaja3, Dnajb14, Dnajc14, Dnajc24, Dnajc30, Dnajc7, Dnali1, Dnm3, Dock7, Dock9, Dok3, Dok5, Dpagt1, Dph5, Dpp6, Dpysl3, Drc2, Drc3,
Drd3, Drd4, Drgx, Dspp, Dtwd2, Dtx1, Dusp18, Dusp7, Dvl3, Dync2i2, E2f5, Ecel1, Ect2, Edc3, Edem1, Eea1, Eed, Eef1a2, Eef1akmt2, Egr2, Eif1ax, Eif3a, Eif3h, EIF3J1, Eif4g3,
Eif5b, Elac1, Elf1, Elfn2, Elk4, Ell2, Elmo1, Eml4, Emp1, Emp2, Emx1, Enox2, Enpp4, Entpd3, Eola1, Epb41l5, Epha4, Epm2aip1, Epor, Eppk1, Eral1, Erbb4, Erbin, Ercc8, Erg,
Erich3, Erln, Ermn, Ermp1, Erp44, Esf1, Esyt2, Etaa1, Etl4, Etv2, Evpl, Exd2, Exo5, Exosc8, F2r, F8, Fa2h, Faim2, Fam117b, Fam135a, Fam151a, Fam151b, Fam168a, Fam171a1, Fam171a2,
Fam174a, Fam178b, Fam181b, Fam184a, Fam193a, Fam20b, Fam229b, Fam3c, Fam3d, Fam76a, Fam78b, Fam81a, Fam91a1, Fancb, Fancc, Fbln2, Fbn1, Fbxl14, Fbxl17l1, Fbxl19, Fbxl4, Fbxl7, Fbxo11, Fbxo17, Fbxo30,
Fbxo45, Fcho1, Fcnb, Fcrl6, Fem1c, Ferry3, Fgd6, Fgf10, Fgf3, Fgf6, Fgf7, Fgf8, Fgl2, Fhip1b, Filip1, Fkbp11, Fkbp7, Fkbp8, Flcn, Flii, Flnc, Fnbp4, Fnip1, Foxc2, Foxd4,
Foxe3, Foxj2, Foxn2, Foxn3, Foxo1, Foxp1, Foxp4, Frk, Frmd6, Frmpd1, Frs2, Fry, Fryl, Frzb, Fshb, Fstl3, Fxr1, G0s2, G3bp2, G6pc2, Gabbr1, Gabra3, Gad1, Gadd45b, Galk2,
Galnt13, Galnt18, Galnt2, Galnt7, Galr3, Gar1, Garin5a, Gas1, Gas6, Gbx2, Gck, Gcm2, Gcnt1, Gcnt4, Gdf10, Gdf9, Gfra4, Ggcx, Ggn, Ggt1, Gin1, Gins4, Gipr, Git2, Gjb6,
Glcci1, Gle1, Glis1, Glod5, Gls, Glycam1, Glyctk, GM20517, GM50478, Gmds, Gmpr, Gmpr2, Gng12, Gng13, Gng7, Gng8, Gnptab, Gnptg, Gnrh1, Golga2, Golga4, Golga5, Gopc, Gorab, Gpatch2l,
Gpatch4, Gpatch8, Gpbp1, Gpcpd1, Gpd2, Gpr108, Gpr137, Gpr162, Gpr173, Gpr176, Gpr180, Gpr27, Gpr4, Gpr68, Gpr84, Gprc5a, Gramd2b, Grap2, Grhl3, Gria2, Gria4, Grin1, Grin2a, Grin2c, Grin3a,
Grk3, Grm1, Grm6, Gse1, Gsg1, Gss, Gstm5l, Gtf2e2, Gtf2f1, Gtf2h4, Gtf3a, Gtf3c2, Gtf3c3, Gtf3c4, Gtsf1l, Gzmn, H1f10, H2ap, Hacd1, Hace1, Hamp, Hao2, Hapln2, Hars1, Has2,
HBA-X, Hccs, Hcn2, Hcn4, Hcrt, Hcrtr1, Hdac11, Hddc2, Heatr4, Herc3, Herc6, Hes3, Heyl, Hhatl, Hif3a, Hmg20a, Hmgb4, Hmgn3, Hmx1, Hnrnpa3, Hnrnpdl, Hnrnpll, Hoga1, Hoxb7, Hpcal4,
Hps6, Hrh3, Hsdl1, Hsdl2, Hsf2, Hsp90ab1-ps23, Hspa13, Hspa1a, Hspa1l, Hspb7, Htr1a, Htr5a, Htr7, Htra3, Iapp, Idnk, Ifitm10, Ifnar1, Ifnar2, Ifrd1, Ift88, Igd, Igdcc3, Igf1r, Igf2bp2,
Igfbp1, Igfbp5, Ighe, IGHM, Igip, Igsf1, Igsf23, Igsf3, Ikbkb, Ikzf5, Il10ra, Il13, Il15, Il17re, Il1rap, Il20rb, Il23a, Il27ra, Il3, Impact, Ina, Incenp, Ing2, Inha, Ino80b,
Inpp4a, Ints6, Ipp, Iqsec3, Irak2, Irf2, Irf2bp2, Irf2bpl, Irx3, Isl1, Ist1, Itga1, Itga2b, Itga7, Itgav, Itpr1, Itpr3, Itprid2, Jag2, Jam2, Jam3, Jkampl, Jph3, Jsrp1, Kalrn,
Kash5, Katnbl1, Kcna1, Kcnab1, Kcnab2, Kcnb2, Kcnc2, Kcnc3, Kcnc4, Kcnd2, Kcne2, Kcne3, Kcnh7, Kcnh8, Kcnip1, Kcnj10, Kcnj11, Kcnj2, Kcnj5, Kcnk2, Kcnk4, Kcnk9, Kcnn3, Kcnq2, Kcnq3,
Kcnt1, Kctd1, Kctd11, Kctd17, Kctd18, Kctd20, Kctd3, Kctd5, Kctd9, Kdm1b, Kdm3a, Kdm3b, Kdm5a, Kdm7a, Khdc4, Khsrp, Kiaa1549, Kif11, Kif1a, Kif21a, Kif3a, Kif5a, Kif5c, Kin, KIS2,
Klc1, Klf13, Klf3, Klf6, Klf9, Klhdc7a, Klhdc8b, Klhl11, Klhl22, Klhl35, Klhl42, Klk1, Klk8, Kmt2e, Kng2, Kpna6, Kpnb1, Krit1, Krt6c, Krt7, Ksr1, Ky, Kyat1, Lama5, Lamc1,
Lamtor3, Larp1b, Lats1, Lats2, Ldah, Ldb3, Lenep, Leng8, Leo1, Leprotl1, Letm2, Lgi3, Lhfpl1, Lhfpl2, Lhfpl4, Lhx1, Lif, Lig4, LILRB4A, Lin54, Lin9, Lingo1, Llgl2, Limd1, Lmcd1, Lmna,
Lnx1, LOC100362109, LOC100909491, LOC100909538, LOC100909803, LOC100910304, LOC100910524, LOC100910650, LOC100911033, LOC100911253, LOC100911990, LOC100912041, LOC100912093, LOC100912305, LOC100912577, LOC102546400, LOC102546572, LOC102546943, LOC102547155, LOC102547254, LOC102548022, LOC102548374, LOC102549290, LOC102549328, LOC102549355,
LOC102549483, LOC102549521, LOC102549553, LOC102550503, LOC102550682, LOC102550950, LOC102550999, LOC102551831, LOC102552820, LOC102552880, LOC102553131, LOC102553868, LOC102553942, LOC102554026, LOC102554525, LOC102554695, LOC102554740, LOC102554796, LOC102554959, LOC102554996, LOC102555078, LOC102555400, LOC102555825, LOC102556093, LOC102556416,
LOC102556470, LOC102556485, LOC102556753, LOC246267, LOC286987, LOC367597, Lpar2, Lpcat1, Lpgat1, Lpin2, Lpxn, Lrfn4, Lrguk, Lrrc1, Lrrc14b, Lrrc15, Lrrc24, Lrrc27, Lrrc47, Lrrc51, Lrrc8c, Lrrfip1, Lsm12, Ltn1, Ltv1,
Luc7l3, Lurap1, Ly6al, Ly6i, Ly96, Lypd2, Lyrm1, Lysmd2, Lysmd4, Lztfl1, Mab21l4, Maco1, Macroh2a2, Madcam1, Magi3, Maml1, Maml2, Map1b, Map3k20, Map3k9, Map4k1, Map4k2, Map4k3, Map4k4, Map6,
Map7, Mapk15, Mapk1ip1l, Mapk4, Mapre1, Mapt, Mark1, Mat2a, Mbd6, Mbip, Mbtd1, Mbtps2, Mcat, Mcts2, Mcu, Mcur1, Mdk, Mecp2, Med10, Med13, Med13l, Med27, Med29, Medag, Mefv,
Megf6, Megf8, Meis2, Meis3, Mertk, Mettl14, Mettl17, Mfhas1, Mfsd2a, Mga, Mgat5, Mgat5b, Mical1, Mical2, Mier2, Mier3, Miga1, Milr1, Mindy2, Mir351, Mki67, Mkrn1, Mlec, Mllt10, Mllt6,
Mlnr, Mlph, Mmaa, Mmp12, Mmp9, Mobp, MOBQ4, Mogat1, Mphosph10, Mphosph8, Mpped1, Mpv17l2, Mr1, Mroh3, Mrpl37, Mrpl47, Mss51, Msx2, Mtap, Mtdh, Mtf2, Mtfmt, Mtfp1, Mtfr1, Mthfr,
Mtmr10, Mtmr6, Mtmr7, Mto1, Mtrf1l, Mtss2, Mvd, Mxra7, Myadm, Mybpc1, Mybpc2, Mycl, Myct1, Myl11, Myl2, Myl7, Myo18b, Myo1e, Myo5b, Myo5c, Myo9a, Myocd, Myoz1, Myoz2, Mypn,
Mypop, Mysm1, Myzap, Naa10, Naa15, Naa30, Nacad, Nae1, Nap1l1, Nap1l4, Nat14, Nav2, Nbn, Ncald, Ncbp3, Nceh1, Ncoa1, Ncoa5, Ncoa6, NCR3-PS, Ndc1, Ndufaf1, Ndufaf7, Nectin3, Nefh,
Nek6, Nell1, Neurl1, Neurog1, Nexn, Nfasc, Nfat5, Nfic, Nfkbid, Nfkbiz, Nfya, Ngdn, Nhej1, Nicol1, Nifk, Nip7, Nipa2, Nkd2, Nktr, Nkx6-2, Nlgn2, Nlgn3, Nln, Nmnat3, Nmu,
Nmur1, Nnat, Noct, Nol4, Nol6, Nolc1, Nostrin, Notch4, Nploc4, Npr2, Nptx1, Nptxr, Nr2c2, Nr2f6, Nr5a1, Nrbp2, Nrg1, Nrg2, Nrip1, Nrn1l, Nsd3, Nsmce4a, Nsun4, Nsun7, Ntn1,
Nts, Ntsr1, Nudcd1, Nudt13, Nufip2, Nup35, Nup54, Nup62, Nup62cl, Nupr1, Nus1, Nxnl1, Nxph3, Obi1, Ociad2, Odf1, Olig2, Omp, Oprl1, Orai2, Osbpl1a, Osbpl5, Otud1, Otud4, Otud7b,
Otx1, Otx2, Oxct1, Oxtr, P3h2, Pabir1, Pabpc1l2a, Pabpn1, Padi4, Pak1ip1, Pald1, Pals2, Pamr1, Pank1, Paqr8, Pard3, Parm1, Pax2, Pax8, Paxbp1, Paxip1, Pbrm1, Pcbd2, Pcdhb12, Pcf11,
Pcid2, Pcmtd2, Pcnx4, Pcolce2, Pcp4, Pcsk2, Pcsk6, Pctp, Pcyt1b, Pdcd2l, Pdcl, Pdcl3, Pde10a, Pde12, Pde1b, Pde5a, Pde8b, Pde9a, Pdgfrb, Pdlim5, Pdyn, Pecam1, Peli1, Peli2, Pex11a,
Pex19, Pex5l, Pfkfb3, Pgam2, Pgap6, Pglyrp1, Pgm3, Phf20l1, Phf6, Phldb2, Phospho1, Pigu, Pik3r3, Pikfyve, Pip4k2b, Pip5kl1, Pira2, Pitpnm2, Pkp2, Pla2g10, Pla2g2c, Plaa, PLAC9A, Plag1, Plbd1,
Plce1, Plekhf1, Plekhf2, Plekhg5, Plekhn1, Plekho1, Plet1, Plin2, Plk1, Pln, Plpp5, Plpp6, Plppr3, Plxna1, Plxna4, Pmfbp1, Pmpcb, Pnisr, Pnma1, Pnrc2, Poc1b, Poglut3, Poldip3, Polg2, Polr2g,
Polr2m, Polr3d, Pou2af3, Pou2f3, Ppat, Ppcs, Ppfibp1, Ppil4, Ppl, Ppm1b, Ppm1h, Ppm1j, Ppm1m, Ppp1r12a, Ppp1r1a, Ppp1r3d, Ppp2ca, Ppp2r1b, Ppp2r2b, Ppp2r3b, Ppp4r3a, Ppp6r3, Pptc7, Ppwd1, Prdm1,
Prdm4, Prelid3b, Prex1, Prickle2, Prkaa1, Prkab2, Prkacb, Prkag3, Prkar2a, Rax, Prl7d1, Prlh, Prm1, Prm3, Prnd, Procr, Prorp, Proser2, Prpf38a, Prps2, Prr12, Prr27, Prrc1, Prrc2a, Prrc2b,
Prrt1, Prrt3, Prrx2, Prss22, Prss40, PRSS43, Prtg, Psgb1, Psip1, Psmb5, Psmd12, Psme1, Psmg1, Pspc1, Ptar1, Ptbp2, Ptbp3, Ptdss2, Ptf1a, Ptger2, Ptger4, Ptges, Ptk2, Ptpn14, Ptpn3,
Ptpn7, Ptprc, Ptprcap, Ptprj, Ptprk, Ptprm, Ptprr, Ptpru, Pxmp4, Pygm, Qrich1, Rab12, Rab27b, Rab30, Rab35, Rab3a, Rab5a, Rab5b, Rabgef1, Racgap1, Rad17, Rad54l2, Rai14, Ralgapa1, Ralgps2,
Rangap1, Rangrf, Rap2c, Rapgef4, Raph1, Rars2, Rasal1, Rasd2, Rasgef1c, Rasgrf2, Rasip1, Rb1cc1, Rbbp9, Rbfox3, Rbis, Rbl1, Rbm17, Rbm18, Rbm27, Rbm33, Rbm39, Rbm48, Rbms1, Rbms3, Rbmxl2,
Rbpj, Rbpms, Rc3h1, Rcbtb2, Rcn2, Rcor1, Rcor3, Rcvrn, Rdh14, Relb, Relch, Rell1, Rem2, Rere, Rev3l, Rexo1, Rffl, Rfx5, Rfx7, Rgs12, Rgs3, Rgs5, Rgs8, Rhoxf5, Rhoxl,
Rimoc1, Rin2, Ripk4, Rit2, Rlbp1, Rmi1, Rnf111, Rnf112, Rnf151, Rnf182, Rnf20, Rnf4, Rnf40, Rnf8, Rnft2, Rnpc3, Robo3, Rpia, Rpp14, Rprd1b, Rps6ka4, Rps6kb1, Rpusd4, Rrad, Rad1, Rrp1b,
Rrs1-ps9, Rsbn1, Rsrc2, RT1-Ba, RT1-CE5, Rt1-ec2, Rtn4, Rtn4r, Rufy3, Rundc3a, Runx3, Rxylt1, RYK-PS1, S1pr2, Safb2, Samsn1, Sanbr, Sav1, Saxo4, Saxo6, Sbno1, Scaf4, Scaf8, Scamp1, Scara3,
Scn10a, Scn1b, Scn2b, Scn3a, Scn4a, Scoc, Scyl3, Sdr39u1, Sec22b, Sec24b, Sec63, Semg1, Senp6, Senp7, Sergef, Serinc5, Serpina12, Setd4, Sez6, Sfmbt1, Sftpb, Sgca, Sh3gl2, Sh3glb1, Shbg,
Shprh, Shq1, Sidt1, Sik2, Simc1, Sirt2, Sirt3, Sirt4, Sit1, Six3, Slain2, Slc14a1, Slc14a2, Slc18a3, Slc22a13, Slc22a5, Slc25a15, Slc25a24, Slc25a25, Slc25a32, Slc25a37, Slc25a46, Slc2a13, Slc2a4, Slc2a6,
Slc30a7, Slc31a2, Slc35a1, Slc35b1, Slc36a3, Slc38a2, Slc38a6, Slc39a2, Ca1, Slc45a1, Slc4a3, Slc4a4, Slc4a7, Slc51a, Slc5a1, Slc60a2a, Slc67a2, Slc6a11, Slc6a2, Slc6a20b, Slc6a5, Slc7a3, Slc8a1, Slc8b1, Slc9a2,
Slc9b2, Slf2, Slfn3, Slit2, Slit3, Slurp1, Slx1b, Smad4, Smad9, Smarcd2, Smc2, Smc4, Smc5, Smchd1, Smcp, Smg5, Smg7, Smim15, Smim8, Smo, Smtnl1, Smurf2, Smyd1, Snap23, Snapc3,
Sncg, Snhg11, Snph, Snrnp48, Snrpa1, Snrpb2, Snx10, Snx16, Snx18, Sobp, Son, Sos2, Sost, Sowaha, Sowahc, Sox17, Sox2, Sox4, Sox6, Spata19, Spata33, Specc1, Spidr, Spink4, Spmap2,
Spmip6, Spop, Sppl2a, Sppl3, Sprr1a, Sprr1b, Sprr3, Spsb4, Sptbn1, Sptlc1, Sptssa, Srcin1, Srek1, Sri, Srrm1, Srsf1, Srsf10, Srsf11, Ss18l1, Ssbp1, Ssc5d, Sspn, Ssr1, Sstr1, St18,
St6galnac4, St8sia1, Stac3, Star, Stat3, Stat4, Stau2, Stc1, Steap2, Steep1, Stk17b, Stk35, Stox2, Stpg1, Strn, Strn4, Stx17, Stxbp6, Sufu, Dst, Sult2b1, Sumf1, Sumf2, SUPT16, Supt20h,
Sv2b, Sycn, Syn2, Syn3, Syncrip, Syne2, Syngap1, Syngr1, Sypl2, Syt10, Syt17, Tac1, Tacc2, Tacc3, Tacr1, Tacr3, Tada1, Taf2, Tal1, Taok1, Tbc1d15, Tbc1d31, Tbc1d9b, Tbl1x, Tbl1xr1,
Tbr1, Tbx1, Tbx2, Tbx3, Tcaf1, Tceal1, Tceal9, Tceanc2, Tcerg1, Tcf12, Tcf23, Tdp2, Tekt1, Tekt2, Tekt4, Tekt5, Tektl1, Tenm4, Tent2, Tent4a, Tent5a, Tesc, Tet3, Tex10, Tex101,
Tex13c3, Tex30, Tex56p, Tfap2a, Tfap2b, Tfap2e, Tfdp2, Tfrc, Tgfbr1, Tgm1, Tgs1, Thbs4, Them5, Thoc1, Thoc2, Thrb, Tiam1, Timm21, Timm8a1, Tle1, Tle4, Tlk1, Tln2, Tm7sf3, Tmbim7,
Tmed5, Tmem106b, Tmem108, Tmem132c, Tmem132e, Tmem151a, Tmem17, Tmem185b, Tmem258, Tmem263, Tmem270, Tmem38b, Tmem64, Tmem68, Tmem82, Tmem87a, Tmie, Tmx3, Tnfaip3, Tnfrsf19, Tnpo1, Tnrc6c, Top1mt, Top2a, TORE,
Tp53bp2, Tpbpa, Tppp3, Tpr, Tpst1, Tra2a, Tra2b, Traf6, Trdn, Trem2, Trim17, Trim2, TRIM34B, Trim47, Trim66, Trio, Trmt10b, Trpc4, Trpm7, Trpv1, Tsc1, Tsc22d2, Tsc22d3, Tshz1, Tsku,
Tslig2, Tspan17, Tspan5, Tssk2, Tsx, Ttbk2, Ttc34, Ttc6, Ttc8, Ttc9, Ttc9b, Tufm, Tulp1, Tut4, Txnl4b, Uba7, Ubac1, Ubash3b, Ube2a, Ube2d3, Ube2f, Ube2g2, Ube2ql1, Ube3a, Ubfd1,
Ubl4a, Ubn2, Ubp1, Ubqln2, Ubr1, Ubr2, Ubr3, Ubxn11, Ubxn2a, Ubxn8, Ufd1, Ufl1, Ulk4, Unc119b, Unc13b, Unc5a, Unc5b, Unkl, Uri1, Usb1, Usf3, Usp13, Usp18, Usp28, Usp33,
Usp46, Usp48, Utp15, Utrn, Vangl2, Vars2, Vash2, Vav1, Vav2, Vcan, Vcf1, Vcpip1, Vdr, Vhl, Vmac, Vom1r90, Vps13b, Vps13d, Vps26b, Vps26c, Vps37d, Vps8, Vsig10l, Vstm2b, Vwa5b2,
Vwa8, Wapl, Wasl, Wbp2, Wdfy3, Wdr3, Wdr38, Wdr44, Wdr47, Wdr75, Wdr89, Wfdc10a, Wfdc5, Wfdc6a, Wipf1, Wnk1, Wnt16, Wnt2, Wsb1, Wt1, Wtap, Wwc2, Xpo1, Xpot, Xrn1,
Ybx2, Yeats2, Ypel1, Ythdf3, Zap70, Zbtb11, Zbtb20, Zbtb35, Zbtb38, Zbtb39, Zbtb44, Zbtb6, Zbtb8a, Zc3h13, Zcchc3, Zeb2, Zfand5, Zfc3h1, ZFHX2OS, Zfp148, Zfp207, Zfp236, Zfp292, Zfp317, Zfp324,
Zfp330, Zfp367, Zfp386, Zfp420, Zfp423, Zfp451, Zfp483, Zfp532, Zfp568, Zfp575, Zfp580, Zfp592, Zfp597, Zfp62, Zfp639, Zfp644, Zfp648, Zfp68, Zfp717, Zfp758, Zfp770, Zfp821, Zfp958l1, Zfta, Zfx,
Zhx1, Zic3, Zkscan1, ZNF35, Zng1a, Znrf3, Zp2, Zpr1, Zrsr2, Zscan26, Zswim5, Zswim6, Zswim8, Zzz3
